Organism: Homo sapiens
Source: Enrichr library RNAseq Automatic GEO Signatures Human
Set type: genes differentially expressed between conditions of a GEO RNA-seq study

Up-regulated or higher (250):
NSF KRT7 FLT1 NBPF14 RP11-651P23.4 CCDC88A RASA4B ZBTB20 VCAN ECT2 B3GNT5 ATP7A ZNF704 RP13-582O9.6 TOP2A DNM1L PAWR DIP2B EDIL3 ZNF616 GTSE1 SOS1 FKTN PPP2R3A FRMD5
IGHVII-30-43 ZNF614 SPSB1 CKMT2 DUSP6 RNF168 ITGAV TMEM131L SPAG5 MKI67 SELENOI EGR2 ARL5B GFM1 LY6G5B SLC4A7 PAN3 RP11-544M22.13 ADGRL4 EIF5B SLC5A10 SLC7A2 KNL1 CCL2 DNAH10
MPV17L MCTP1 TUBGCP5 GDF6 GATD3 NCAPG RP11-514P8.6 PTPRK UBA6 RP11-343C2.11 HLA-L STIL MUC20 INCENP PLCXD2 AC023283.1 RAB2A PLVAP HIVEP1 CEP97 NREP MRTFB CREB5 BLM GABPA
ZNF556 MND1 CKAP2 RP11-561B11.2 NETO2 CNTRL BUB1B FAT1 MYCBP2 PDE6A TRMT11 RP11-345J4.5 RGL1 PLK1 WWC1 CH17-264B6.3 FAM169BP TRABD2A CTC-429P9.4 KIF18A ZNF292 CYB5R4 ARIH1 BMPR2 RAPGEF4
HJURP TDP1 SPDL1 KIF23 MGP CCSAP RNF180 MERTK RAB23 DOCK7 CTD-2207O23.12 FGD6 IL6ST LRRC37A17P RPAP3 TICRR CERKL CDHR3 MTRNR2L8 SFT2D2 FNDC3B MRPS27 CAMSAP2 GOLIM4 C4orf46
F2RL1 PARG ARID2 ESR2 AC018638.1 RAD18 PLK4 NUSAP1 TSC22D2 FAR2 SESTD1 KIT AURKB BCKDHA ASPM CKAP2L COA7 NAV3 SERPINE1 NPIPB9 GFPT1 AC083899.3 RP11-449H3.3 CFAP97D1 LRRC2
CTTNBP2NL DOCK10 UVRAG SIGLEC10 NHS RAP2A ZNF655 DLGAP5 P2RX5-TAX1BP3 CCNH MAML2 ZBTB45P1 CXCR4 CCDC34 C2CD3 PTBP3 DNAJC18 KPNA2 PKD1L1 ABI3BP RACGAP1 PTCH2 RICTOR CAPZA1 CDCA8
PROX1 MBNL3 CDCA2 SULT1B1 IARS1 RANBP9 NEB CCSER2 GPSM2 CBX5 ASXL3 ZNF146 DNAH10OS CCNB1 ANLN PRR11 HNRNPA3P9 SLC25A40 RO60 ANAPC10 MAP1B NCOA3 ADAT2 RP11-231C14.4 MGAT4A
DENND2A WDR12 CCNF APOL6 TTK CHUK KIF11 AKAP12 ATP13A3 ROR1 OTUD6B CCDC15 BAZ2B ZBTB44 PODXL CCZ1 MTFR1 CSE1L ZNF462 CCDC14 ICAM1 TPX2 RP11-111K18.1 CCNA2 ARRDC3
EMSY GAPDHS PIK3CA KANSL1L ACSM3 RGS5 SEC22B KIF20A COBLL1 TROAP KIF14 NOCT SACK1D RP5-864K19.6 C5orf63 CYP26B1 CCDC169 MTRNR2L1 PGM2L1 SPOCK1 ARHGAP11A QSER1 PDLIM5 TSPAN6 PLA2G4A

Down-regulated or lower (250):
ABCB6, AC009133.23, AC254944.1, ACP2, ACTB, ADAM15, ADAMTS1, ADORA2A, AGTRAP, AHRR, AK1, AKR7A2, APBB1, APOBEC3H, AQP1, ARF5, ARHGEF34P, ARL2, ARMC6, ARPC4-TTLL3, ATP5F1D, BAD, BBLN, C1orf115, C1orf226,
CARD10, CAVIN1, CCDC106, CD63, CD81, CDIPT, CFAP263, CH17-64J14.4, CHLSN, CHMP1A, CHMP6, CLDN5, CLEC14A, CLEC4GP1, CLN3, COG8, COL18A1, COL8A1, COMMD6, CORO2B, CSF2RB, CST3, CTC-435M10.3, CTC-575D19.1, CTDSP1,
CTF1, CTXN1, CYP1A1, DACH1, DDAH2, DGCR2, DIPK1B, DIPK2A, DLL1, DMPK, DNAJB2, ECM1, EGFL7, EHD3, EIF3G, EIF4HP2, EMD, ENTPD1, EVI5L, F11R, FAAP20, FAHD2CP, FAM117A, FAM156B, FAM3A,
FAM86DP, FBXL9P, FBXO46, FCGRT, FLI1, FOXP4, FRY, GIMAP6, GIPC1, GIT1, GP1BB, GRAMD4, GRN, HCFC1R1, HHEX, HLA-C, HNRNPUL2-BSCL2, HOMER3, HOXA11, HOXB4, HOXB8, HSF4, HTRA3, IFT27, IGFBP2,
IGFBP4, IGLV5-52, INTS5, IRF2BP2, IRS2, ISY1-RAB43, JUND, KAT2B, KCNC4, KLHL26, KXD1, LMNA, LPCAT4, LRRC42, LRRC75B, LY96, LYN, MAFB, MAGI1, MAP1LC3A, MAST3, MBOAT7, MCTS2, MESD, MICOS13,
MORN2, MORN3, MRPL28, MRPL41, MRPS26, MRPS7, MTURN, MVB12A, MYDGF, MYRIP, MZT2B, NDUFAF8, NFKBIA, NHERF2, NME2, NR5A2, NRP2, NUAK1, NUDT14, NUDT16L1, OGFOD2, OGFR, OSBP2, PCDHGA6, PCDHGC5,
PDLIM1, PDLIM2, PIAS3, PNMA1, PNPLA2, POLD4, PPM1H, PPP2R5B, PPP4C, PPT2-EGFL8, PRDX5, PRICKLE4, PRR7, PSKH1, PTMS, PTP4A2P2, PTPN3, RAB1B, RAB4B, RABAC1, RAC2, RCAN1, RELL1, RFLNB, RGL2,
RHBDL1, RITA1, RNF208, RNF215, RP11-1415C14.3, RP11-286N22.8, RP11-2C24.9, RP11-308D16.2, RP11-447L10.1, RP11-864I4.1, RP11-949J7.8, RPIA, RPL41P2, RPL8, RPS2P5, RPUSD1, RTL8C, RUBCN, RUMY4, SCAMP5, SCARF1, SCD5, SCN1B, SERPINH1, SF3A2,
SHANK3, SHISA5, SLC24A2, SLC2A5, SLC35A2, SLC39A7, SLC50A1, SLC7A7, SLX1B, SNAPC2, SRSF8, SSBP4, STING1, SURF6, SYNGR2, TACSTD2, TCP11L2, TIMM17B, TINAGL1, TIPE1, TKFC, TLE5, TMED7-TICAM2, TMEM109, TMEM140,
TMEM163, TMEM219, TMEM88, TNFSF12, TOR2A, TOR4A, TRAF3IP2, TRMT2A, TSPO, TSR3, TUSC2, UBALD1, VIPR1, VPS13C, WBP2, WFS1, YIPF2, YIPF3, ZBTB46, ZFPM1, ZNF467, ZNF490, ZNF517, ZNF554, ZNF662

Gene set: Huvec Tie2 Activating Antibody GSE77597 3
Study: GSE77597
